# CPC005 HT29 24H-metixene hydrochloride-10.0

Organism: Homo sapiens
Source: Enrichr library LINCS L1000 Chem Pert
Set type: genes differentially expressed after treatment with a drug or compound
Resource: https://clue.io/

Up-regulated or higher (95):
- AASS (aminoadipate-semialdehyde synthase)
- ABCA1 (ATP binding cassette subfamily A member 1)
- ABCA6 (ATP binding cassette subfamily A member 6)
- ABHD2 (abhydrolase domain containing 2, acylglycerol lipase)
- ACSF2 (acyl-CoA synthetase family member 2)
- AKT3 (AKT serine/threonine kinase 3)
- ARFRP1 (ARF related protein 1)
- ARID4B (AT-rich interaction domain 4B)
- ASB4 (ankyrin repeat and SOCS box containing 4)
- ATG9A (autophagy related 9A)
- ATP2B2 (ATPase plasma membrane Ca2+ transporting 2)
- ATP2C1 (ATPase secretory pathway Ca2+ transporting 1)
- ATRAID (all-trans retinoic acid induced differentiation factor)
- BMP7 (bone morphogenetic protein 7)
- BRF2 (BRF2 general transcription factor IIIB subunit)
- C2CD2L (C2CD2 like)
- CCDC144A (coiled-coil domain containing 144A)
- CCDC93 (CCC complex scaffolding subunit CCDC93)
- CD320 (CD320 molecule)
- CDC14B (cell division cycle 14B)
- CDV3 (CDV3 homolog)
- CNOT7 (CCR4-NOT transcription complex subunit 7)
- CREB3L1 (cAMP responsive element binding protein 3 like 1)
- CREM (cAMP responsive element modulator)
- DEFB1 (defensin beta 1)
- DENR (density regulated re-initiation and release factor)
- DIPK2B (divergent protein kinase domain 2B)
- DNAH9 (dynein axonemal heavy chain 9)
- DUSP7 (dual specificity phosphatase 7)
- EDA2R (ectodysplasin A2 receptor)
- EHD3 (EH domain containing 3)
- EIF2B3 (eukaryotic translation initiation factor 2B subunit gamma)
- ERC2 (ELKS/RAB6-interacting/CAST family member 2)
- ESR1 (estrogen receptor 1)
- FERMT2 (FERM domain containing kindlin 2)
- GHR (growth hormone receptor)
- GPER1 (G protein-coupled estrogen receptor 1)
- HNRNPH2 (heterogeneous nuclear ribonucleoprotein H2)
- HSP90B1 (heat shock protein 90 beta family member 1)
- HTR5A (5-hydroxytryptamine receptor 5A)
- ITCH (itchy E3 ubiquitin protein ligase)
- KANSL1L (KAT8 regulatory NSL complex subunit 1 like)
- KCND3 (potassium voltage-gated channel subfamily D member 3)
- KCNJ5 (potassium inwardly rectifying channel subfamily J member 5)
- LOC440434
- MACIR (macrophage immunometabolism regulator)
- MRPL12 (mitochondrial ribosomal protein L12)
- NFIB (nuclear factor I B)
- NPAS2 (neuronal PAS domain protein 2)
- NPR2 (natriuretic peptide receptor 2)
- NQO2 (N-ribosyldihydronicotinamide:quinone dehydrogenase 2)
- PLOD2 (procollagen-lysine,2-oxoglutarate 5-dioxygenase 2)
- PLP1 (proteolipid protein 1)
- PLS3 (plastin 3)
- PLSCR2 (phospholipid scramblase 2)
- PLSCR4 (phospholipid scramblase 4)
- PLXDC1 (plexin domain containing 1)
- PLXNA1 (plexin A1)
- PLXNB1 (plexin B1)
- PODXL (podocalyxin like)
- POLR2J (RNA polymerase II subunit J)
- POLR3F (RNA polymerase III subunit F)
- POP5 (POP5 ribonuclease P/MRP subunit)
- PPP1R14B (protein phosphatase 1 regulatory inhibitor subunit 14B)
- RASA1 (RAS p21 protein activator 1)
- RFPL2 (ret finger protein like 2)
- RFX1 (regulatory factor X1)
- RGS5 (regulator of G protein signaling 5)
- RIMS2 (regulating synaptic membrane exocytosis 2)
- RNASEH2A (ribonuclease H2 subunit A)
- RNPS1 (RNA binding protein with serine rich domain 1)
- RPL18 (ribosomal protein L18)
- RPL31 (ribosomal protein L31)
- SIKE1 (suppressor of IKBKE 1)
- SLC22A1 (solute carrier family 22 member 1)
- SLC22A5 (solute carrier family 22 member 5)
- SLC29A1 (solute carrier family 29 member 1 (Augustine blood group))
- SLC30A10 (solute carrier family 30 member 10)
- SLC35E2A (solute carrier family 35 member E2A (pseudogene))
- SLC38A6 (solute carrier family 38 member 6)
- SLC38A7 (solute carrier family 38 member 7)
- SLC3A2 (solute carrier family 3 member 2)
- SNAPC3 (small nuclear RNA activating complex polypeptide 3)
- SOD2 (superoxide dismutase 2)
- SOX11 (SRY-box transcription factor 11)
- SPINK2 (serine peptidase inhibitor Kazal type 2)
- SPN (sialophorin)
- SPPL2B (signal peptide peptidase like 2B)
- SQLE (squalene epoxidase)
- SRC (SRC proto-oncogene, non-receptor tyrosine kinase)
- SRGN (serglycin)
- SRPK3 (SRSF protein kinase 3)
- SSTR3 (somatostatin receptor 3)
- STK39 (serine/threonine kinase 39)
- ZWINT (ZW10 interacting kinetochore protein)

Down-regulated or lower (31):
EHD1, RASA1, CD7, ADRB2, GP9, STX4, FTSJ1, PRKCI, DKFZP434A062, NRIP1, ICAM1, ACBD3, ARFIP1, GOLGA1, ADAMTS9, LILRB3, DLGAP4, GGA2, GOSR1, GNAO1, MELK, B9D2, ARHGEF6, SESN1, ST8SIA3,
BEX4, B4GALT7, ATP2B1, GZMK, GJB3, CASP1
